Organism: Homo sapiens
Source: Enrichr library LINCS L1000 Chem Pert
Set type: genes differentially expressed after treatment with a drug or compound
Resource: https://clue.io/

Up-regulated or higher (137):
- A4GALT (alpha 1,4-galactosyltransferase (P1PK blood group))
- AAGAB (alpha and gamma adaptin binding protein)
- AASS (aminoadipate-semialdehyde synthase)
- ABCA1 (ATP binding cassette subfamily A member 1)
- ACSBG1 (acyl-CoA synthetase bubblegum family member 1)
- ADAM11 (ADAM metallopeptidase domain 11)
- ADAM23 (ADAM metallopeptidase domain 23)
- ADAMTS8 (ADAM metallopeptidase with thrombospondin type 1 motif 8)
- ADH5 (alcohol dehydrogenase 5 (class III), chi polypeptide)
- AGO2 (argonaute RISC catalytic component 2)
- AICDA (activation induced cytidine deaminase)
- AKT1 (AKT serine/threonine kinase 1)
- ALG8 (ALG8 alpha-1,3-glucosyltransferase)
- ALOX5AP (arachidonate 5-lipoxygenase activating protein)
- AOX1 (aldehyde oxidase 1)
- AP2B1 (adaptor related protein complex 2 subunit beta 1)
- APIP (APAF1 interacting protein)
- APOE (apolipoprotein E)
- ARHGEF3 (Rho guanine nucleotide exchange factor 3)
- ARID4B (AT-rich interaction domain 4B)
- ARID5B (AT-rich interaction domain 5B)
- ASPN (asporin)
- BBC3 (BCL2 binding component 3)
- BCAP29 (B cell receptor associated protein 29)
- BET1 (Bet1 golgi vesicular membrane trafficking protein)
- BFSP2 (beaded filament structural protein 2)
- C2CD5 (C2 calcium dependent domain containing 5)
- CAPN1 (calpain 1)
- CAPN10 (calpain 10)
- CASP6 (caspase 6)
- CBLL1 (Cbl proto-oncogene like 1)
- CCDC144A (coiled-coil domain containing 144A)
- CCKAR (cholecystokinin A receptor)
- CCL11 (C-C motif chemokine ligand 11)
- CCNA2 (cyclin A2)
- CCR1 (C-C motif chemokine receptor 1)
- CD80 (CD80 molecule)
- CDC45 (cell division cycle 45)
- CDHR1 (cadherin related family member 1)
- CDKN2D (cyclin dependent kinase inhibitor 2D)
- CEP97 (centrosomal protein 97)
- CERS4 (ceramide synthase 4)
- CHRDL1 (chordin like 1)
- CHRM5 (cholinergic receptor muscarinic 5)
- CLASP2 (cytoplasmic linker associated protein 2)
- CLCN7 (Cl-/H+ antiporter 7)
- CLCNKB (chloride voltage-gated channel Kb)
- CLEC4A (C-type lectin domain family 4 member A)
- CLU (clusterin)
- CRBN (cereblon)
- CREB1 (cAMP responsive element binding protein 1)
- CYP2R1 (cytochrome P450 family 2 subfamily R member 1)
- CYP4F2 (cytochrome P450 family 4 subfamily F member 2)
- DCUN1D4 (defective in cullin neddylation 1 domain containing 4)
- DGCR6L (DiGeorge syndrome critical region gene 6 like)
- DHPS (deoxyhypusine synthase)
- DNAH6 (dynein axonemal heavy chain 6)
- DOCK6 (dedicator of cytokinesis 6)
- DTNA (dystrobrevin alpha)
- EDEM2 (ER degradation enhancing alpha-mannosidase like protein 2)
- EDNRB (endothelin receptor type B)
- EHD2 (EH domain containing 2)
- ELP4 (elongator acetyltransferase complex subunit 4)
- ENTREP3 (endosomal transmembrane epsin interactor 3)
- EPS15 (epidermal growth factor receptor pathway substrate 15)
- ERLIN1 (ER lipid raft associated 1)
- ETV2 (ETS variant transcription factor 2)
- FMO2 (flavin containing dimethylaniline monoxygenase 2)
- FOXI1 (forkhead box I1)
- FRS2 (fibroblast growth factor receptor substrate 2)
- GNAT1 (G protein subunit alpha transducin 1)
- GNB5 (G protein subunit beta 5)
- GNG13 (G protein subunit gamma 13)
- GTF2H2B (general transcription factor IIH subunit 2B (pseudogene))
- H2BC8 (H2B clustered histone 8)
- HAVCR1 (hepatitis A virus cellular receptor 1)
- HCCS (holocytochrome c synthase)
- HEXA (hexosaminidase subunit alpha)
- HEY1 (hes related family bHLH transcription factor with YRPW motif 1)
- HIGD1B (HIG1 hypoxia inducible domain family member 1B)
- HIGD2A (HIG1 hypoxia inducible domain family member 2A)
- HTR5A (5-hydroxytryptamine receptor 5A)
- IGF1R (insulin like growth factor 1 receptor)
- IL15 (interleukin 15)
- IL17RC (interleukin 17 receptor C)
- IL6ST (interleukin 6 cytokine family signal transducer)
- INF2 (inverted formin 2)
- ING1 (inhibitor of growth family member 1)
- IPPK (inositol-pentakisphosphate 2-kinase)
- IQGAP1 (IQ motif containing GTPase activating protein 1)
- JPT2 (Jupiter microtubule associated homolog 2)
- JUN (Jun proto-oncogene, AP-1 transcription factor subunit)
- KCNMA1 (potassium calcium-activated channel subfamily M alpha 1)
- KLHL27 (kelch like family member 27)
- LETM1 (leucine zipper and EF-hand containing transmembrane protein 1)
- LHCGR (luteinizing hormone/choriogonadotropin receptor)
- MAP4K5 (mitogen-activated protein kinase kinase kinase kinase 5)
- MIA2 (MIA SH3 domain ER export factor 2)
- MNAT1 (MNAT1 component of CDK activating kinase)
- MVB12B (multivesicular body subunit 12B)
- NCK1 (NCK adaptor protein 1)
- NOTCH1 (notch receptor 1)
- NOX4 (NADPH oxidase 4)
- NPHP4 (nephrocystin 4)
- NPRL3 (NPR3 like, GATOR1 complex subunit)
- NRTN (neurturin)
- OGT (O-linked N-acetylglucosamine (GlcNAc) transferase)
- P2RY2 (purinergic receptor P2Y2)
- PAX8 (paired box 8)
- PKP3 (plakophilin 3)
- PLA2G2E (phospholipase A2 group IIE)
- PNOC (prepronociceptin)
- POLD4 (DNA polymerase delta 4, accessory subunit)
- PPP1R9A (protein phosphatase 1 regulatory subunit 9A)
- PTK2B (protein tyrosine kinase 2 beta)
- PYY (peptide YY)
- RBCK1 (RANBP2-type and C3HC4-type zinc finger containing 1)
- RSU1 (Ras suppressor protein 1)
- SMC1A (structural maintenance of chromosomes 1A)
- SOS2 (SOS Ras/Rho guanine nucleotide exchange factor 2)
- SPAG7 (sperm associated antigen 7)
- STK10 (serine/threonine kinase 10)
- STX1A (syntaxin 1A)
- SYK (spleen associated tyrosine kinase)
- SYNGR3 (synaptogyrin 3)
- TAOK2 (TAO kinase 2)
- TAX1BP1 (Tax1 binding protein 1)
- TNFRSF11B (TNF receptor superfamily member 11b)
- TP53 (tumor protein p53)
- TPI1 (triosephosphate isomerase 1)
- TRIM13 (tripartite motif containing 13)
- TWF2 (twinfilin actin binding protein 2)
- WSB1 (WD repeat and SOCS box containing 1)
- XBP1 (X-box binding protein 1)
- XK (X-linked Kx blood group antigen, Kell and VPS13A binding protein)
- ZNF329 (zinc finger protein 329)
- ZNF768 (zinc finger protein 768)

Down-regulated or lower (135):
ADAM3A, ADRB2, ADSS2, AMD1, AMH, ANKRD36BP2, ANXA2P3, APOC4, ARF1, ARHGEF2, ARL1, ARNT, ASGR2, ASIC3, ATOX1, ATP6V1D, ATXN7L1, BAHCC1, BBS7, BCL2L1, BCL6, BCL7A, BGN, BRCA2, BTC,
C19orf53, C8orf44, CABIN1, CACNG1, CACNG2, CADM3, CAPN2, CAPNS1, CCDC7, CD14, CD24, CDHR5, CDK1, CDKN1A, CDS1, CETN3, CFLAR, CHD9, CHMP6, CHST3, CIB2, CLK2, CLSTN1, CNOT4, COL4A6,
COLGALT2, CREBL2, CTNND1, CTTN, CYP1A1, DDX6, DECR2, DEPP1, DKC1, DOK4, DPP6, DPY19L2P2, DPYS, DRD3, DSN1, DTNA, DUSP3, EED, EFCAB14, EIF3H, ESS2, ETV7, FBN1, FLJ11292, FLNB,
FOLH1, FTCD, GABPB1, GABRG2, GABRR2, GALR3, GART, GNA11, GRB14, GUCY1A2, H2AC4, H2AC6, HAO2, HAUS6, HAUS7, HDGFL3, HGF, HLA-DRA, HMGCR, HPGDS, HSPA1A, HTR3A, ICA1, IDS, IGSF3,
IL16, LINC00652, MAPKAPK2, MYL9, NUP160, NUS1P3, PAICS, PIP4K2B, PRKACA, PSMG1, QTMAN, RECK, RFX5, RMDN3, RRP12, SATB1, SMNDC1, SPTAN1, ST3GAL5, TARBP1, TGFBR2, TIMM17B, TMEM242, TPD52L2, TSLIG2,
UBE3B, WDR83OS, ZMYM2, ZNF783, ZNHIT2, ZNHIT3, ZNHIT6, ZSCAN12, ZSCAN16, ZYX

Set: CPC014 VCAP 24H-BRD-U25771771-10.0
